# quipazine-1789

Organism: Homo sapiens
Source: Harmonizome dataset CMAP Signatures of Differentially Expressed Genes for Small Molecules
Set type: small molecule perturbation
Association: gene-small molecule associations by differential expression of gene following small molecule perturbation
Measurement: gene expression by microarray

Increased expression (98):
- ACOT7 (acyl-CoA thioesterase 7)
- AHR (aryl hydrocarbon receptor)
- ANGEL1 (angel homolog 1)
- ARFRP1 (ARF related protein 1)
- ARMC7 (armadillo repeat containing 7)
- ARTN (artemin)
- ASB13 (ankyrin repeat and SOCS box containing 13)
- ATXN7L3B (ataxin 7 like 3B)
- BAIAP3 (BAI1 associated protein 3)
- C4BPA (complement component 4 binding protein alpha)
- CANX (calnexin)
- CASP2 (caspase 2)
- CCSER2 (coiled-coil serine rich protein 2)
- CEP170 (centrosomal protein 170)
- CLDN10 (claudin 10)
- CPNE1 (copine 1)
- DLGAP4 (DLG associated protein 4)
- DNM2 (dynamin 2)
- DUSP2 (dual specificity phosphatase 2)
- DXO (decapping exoribonuclease)
- DYNC1I1 (dynein cytoplasmic 1 intermediate chain 1)
- ENAH (ENAH actin regulator)
- ERO1A (endoplasmic reticulum oxidoreductase 1 alpha)
- FAIM2 (Fas apoptotic inhibitory molecule 2)
- FCHO1 (FCH and mu domain containing endocytic adaptor 1)
- FOLR1 (folate receptor alpha)
- FOS (Fos proto-oncogene, AP-1 transcription factor subunit)
- FSCN1 (fascin actin-bundling protein 1)
- GALC (galactosylceramidase)
- GNL3L (G protein nucleolar 3 like)
- GPLD1 (glycosylphosphatidylinositol specific phospholipase D1)
- GSK3A (glycogen synthase kinase 3 alpha)
- HMOX2 (heme oxygenase 2)
- HNF1A (HNF1 homeobox A)
- HP1BP3 (heterochromatin protein 1 binding protein 3)
- IDS (iduronate 2-sulfatase)
- ING1 (inhibitor of growth family member 1)
- ITFG2 (integrin alpha FG-GAP repeat containing 2)
- KIFC1 (kinesin family member C1)
- KIR2DL3 (killer cell immunoglobulin like receptor, two Ig domains and long cytoplasmic tail 3)
- LILRA6 (leukocyte immunoglobulin like receptor A6)
- LMAN1 (lectin, mannose binding 1)
- LMTK1 (lemur tail kinase 1)
- LPIN1 (lipin 1)
- LRRN2 (leucine rich repeat neuronal 2)
- MAP2K6 (mitogen-activated protein kinase kinase 6)
- MAPK13 (mitogen-activated protein kinase 13)
- MVK (mevalonate kinase)
- MYCBP (MYC binding protein)
- NEK3 (NIMA related kinase 3)
- NFRKB (nuclear factor related to kappaB binding protein)
- NFX1 (nuclear transcription factor, X-box binding 1)
- NOS1 (nitric oxide synthase 1)
- NUP62 (nucleoporin 62)
- PAK1IP1 (PAK1 interacting protein 1)
- PIGV (phosphatidylinositol glycan anchor biosynthesis class V)
- PIP5K1A (phosphatidylinositol-4-phosphate 5-kinase type 1 alpha)
- PITPNA (phosphatidylinositol transfer protein alpha)
- PTGES (prostaglandin E synthase)
- RAB11B (RAB11B, member RAS oncogene family)
- RALGAPB (Ral GTPase activating protein non-catalytic subunit beta)
- RARB (retinoic acid receptor beta)
- RBFOX2 (RNA binding fox-1 homolog 2)
- RBM8A (RNA binding motif protein 8A)
- RHOF (ras homolog family member F, filopodia associated)
- SCARB2 (scavenger receptor class B member 2)
- SCD (stearoyl-CoA desaturase)
- SGK2 (serum/glucocorticoid regulated kinase 2)
- SH3PXD2A (SH3 and PX domains 2A)
- SHPK (sedoheptulokinase)
- SLC37A4 (solute carrier family 37 member 4)
- SLC5A1 (solute carrier family 5 member 1)
- SLC5A2 (solute carrier family 5 member 2)
- SMPD1 (sphingomyelin phosphodiesterase 1)
- SNAPC4 (small nuclear RNA activating complex polypeptide 4)
- SPDEF (SAM pointed domain containing ETS transcription factor)
- SPOCK1 (SPARC (osteonectin), cwcv and kazal like domains proteoglycan 1)
- ST14 (ST14 transmembrane serine protease matriptase)
- SUPT7L (SPT7 like, STAGA complex subunit gamma)
- SYNGR1 (synaptogyrin 1)
- TDRKH (tudor and KH domain containing)
- TFAP4 (transcription factor AP-4)
- TMED7 (transmembrane p24 trafficking protein 7)
- TMT1A (thiol methyltransferase 1A)
- TNFRSF21 (TNF receptor superfamily member 21)
- TOR1AIP1 (torsin 1A interacting protein 1)
- TRMO (tRNA methyltransferase O)
- UBQLN4 (ubiquilin 4)
- VCAN (versican)
- VSNL1 (visinin like 1)
- WDR19 (WD repeat domain 19)
- YIPF4 (Yip1 domain family member 4)
- YIPF6 (Yip1 domain family member 6)
- YLPM1 (YLP motif containing 1)
- ZMYM6 (zinc finger MYM-type containing 6)
- ZNF140 (zinc finger protein 140)
- ZNF518A (zinc finger protein 518A)
- ZNF551 (zinc finger protein 551)

Decreased expression (100):
ABCA11P ACVR2B AP1G2 APOBR ARID3A ATXN2 BAP1 BCL2L2 BICDL1 BRD9 BSG C3 CD2BP2 CD9 CEP170B CFD CHRNA2 CIC CISD1 CISH CLDN15 CPOX CRYBB2P1 CTNNAL1 DECR1
DEXI DGLUCY DPF2 ECM1 FLCN FMNL1 FOCAD GALNT6 GATC GCNT1 HIKESHI HINFP HOMER1 HSPBP1 IFI30 IFIT2 ILK INPP5E ISOC1 KRI1 LILRB4 LIN37 LZTR1 MINDY3 MLYCD
MON1B MPDU1 MTERF1 MYO19 NACA4P NOD1 NRGN NUDT13 NUDT2 OIP5 OR1D2 P2RX5 PARP16 PCTP PCYT2 PHYH PIGA PIM2 PLEKHF2 PNOC POLD4 POU2F1 PPCDC PSME1 PTPN4
PTPRCAP RAB4B RBM15B RCC1L RDH14 RGL2 RHOH RNASE6 RP2 RPL39L SCML1 SETD1B SLC36A1 SLCO4A1 STX4 TIMM10 TOMM22 TOPORS TST TTPAL TWF2 UBE2NL UNC119B VILL ZNF175
